Organism: Homo sapiens
Source: Enrichr library LINCS L1000 Chem Pert
Set type: genes differentially expressed after treatment with a drug or compound
Resource: https://clue.io/

Up-regulated or higher (94):
NOL3, LAMB4, GHR, SERPINB13, SLC26A1, WASHC3, APOE, ATXN2L, RGS5, MPC2, ELP4, LSM14A, RAD50, TCP11L1, BAP1, STK10, P4HA2, CCKBR, CCND2, ASB4, CCNA2, MLNR, NBR1, ATN1, NCR3,
PKLR, RPA1, FRS2, TAF1A, MAP3K4, NAXD, DST, BRD3OS, WNT7A, TCP10L3, PAGR1, FBXO24, REEP4, VCAM1, MEIS3P1, L1CAM, SZRD1, COPZ2, WSB2, NPEPL1, NR0B1, IGHM, ACAT2, HNRNPL, TAF7L,
DSG2, ARHGAP28, APBB2, PLPBP, NFKB2, NR0B2, RREB1, MAP2K2, DAPK1, ANKRA2, H2BC4, PNP, ODR4, ATP6V0E1, NOTCH1, CCNA1, OPRM1, EDA, CHRDL1, TMT1A, TCF20, EDA2R, CORO1A, MTMR7, GNB5,
MARS1, CACNA1D, C1orf116, CLASP2, CALCRL, PPP2R5D, FZD9, BCL7C, OTOF, CD44, CA12, MIS18A, EI24, HMOX1, ITGA4, BCL7B, SPINK2, FBXL12, BEX4

Down-regulated or lower (117):
- AARSD1 (alanyl-tRNA synthetase domain containing 1)
- AASDHPPT (aminoadipate-semialdehyde dehydrogenase-phosphopantetheinyl transferase)
- AASS (aminoadipate-semialdehyde synthase)
- ACSF2 (acyl-CoA synthetase family member 2)
- ACTN4 (actinin alpha 4)
- ACVR1 (activin A receptor type 1)
- ADAM11 (ADAM metallopeptidase domain 11)
- ADAM28 (ADAM metallopeptidase domain 28)
- ADGRE3 (adhesion G protein-coupled receptor E3)
- ADM (adrenomedullin)
- AIMP2 (aminoacyl tRNA synthetase complex interacting multifunctional protein 2)
- AKR1C1 (aldo-keto reductase family 1 member C1)
- AKT1 (AKT serine/threonine kinase 1)
- ALG12 (ALG12 alpha-1,6-mannosyltransferase)
- ALMS1 (ALMS1 centrosome and basal body associated protein)
- ALX3 (ALX homeobox 3)
- AMIGO2 (adhesion molecule with Ig like domain 2)
- ANK2 (ankyrin 2)
- APEH (acylaminoacyl-peptide hydrolase)
- ARAP2 (ArfGAP with RhoGAP domain, ankyrin repeat and PH domain 2)
- ARF1 (ARF GTPase 1)
- ARHGAP25 (Rho GTPase activating protein 25)
- ATF4 (activating transcription factor 4)
- ATRAID (all-trans retinoic acid induced differentiation factor)
- ATXN3 (ataxin 3)
- B3GALT1 (beta-1,3-galactosyltransferase 1)
- BACE2 (beta-secretase 2)
- BAMBI (BMP and activin membrane bound inhibitor)
- BCLAF1 (BCL2 associated transcription factor 1)
- BHLHE40 (basic helix-loop-helix family member e40)
- BLCAP (BLCAP apoptosis inducing factor)
- BLK (BLK proto-oncogene, Src family tyrosine kinase)
- CACNB1 (calcium voltage-gated channel auxiliary subunit beta 1)
- CACNB2 (calcium voltage-gated channel auxiliary subunit beta 2)
- CAPNS1 (calpain small subunit 1)
- CAPZB (capping actin protein of muscle Z-line subunit beta)
- CASP10 (caspase 10)
- CCDC15 (coiled-coil domain containing 15)
- CCDC81 (coiled-coil domain containing 81)
- CCL5 (C-C motif chemokine ligand 5)
- CDKN1C (cyclin dependent kinase inhibitor 1C)
- CDKN2D (cyclin dependent kinase inhibitor 2D)
- CDS1 (CDP-diacylglycerol synthase 1)
- CENPE (centromere protein E)
- CENPM (centromere protein M)
- CEP70 (centrosomal protein 70)
- CHD3 (chromodomain helicase DNA binding protein 3)
- CHL1 (cell adhesion molecule L1 like)
- CHRNA4 (cholinergic receptor nicotinic alpha 4 subunit)
- COL10A1 (collagen type X alpha 1 chain)
- CPS1 (carbamoyl-phosphate synthase 1)
- CRB1 (crumbs cell polarity complex component 1)
- CROCCP3 (CROCC pseudogene 3)
- CRY2 (cryptochrome circadian regulator 2)
- CRYZ (crystallin zeta)
- CTRL (chymotrypsin like)
- CUL4B (cullin 4B)
- CYP1A1 (cytochrome P450 family 1 subfamily A member 1)
- DAXX (death domain associated protein)
- DENR (density regulated re-initiation and release factor)
- DIRAS3 (DIRAS family GTPase 3)
- DSP (desmoplakin)
- EDEM1 (ER degradation enhancing alpha-mannosidase like protein 1)
- EHD1 (EH domain containing 1)
- EHMT1 (euchromatic histone lysine methyltransferase 1)
- EIF1AX (eukaryotic translation initiation factor 1A X-linked)
- ELK4 (ETS transcription factor ELK4)
- EPS8 (EGFR pathway substrate 8, signaling adaptor)
- EPS8L3 (EPS8 signaling adaptor L3)
- ETFB (electron transfer flavoprotein subunit beta)
- FAM20B (FAM20B glycosaminoglycan xylosylkinase)
- FDFT1 (farnesyl-diphosphate farnesyltransferase 1)
- FN1 (fibronectin 1)
- FOXD2 (forkhead box D2)
- FOXF1 (forkhead box F1)
- FUBP1 (far upstream element binding protein 1)
- GABRA4 (gamma-aminobutyric acid type A receptor subunit alpha4)
- GABRR2 (gamma-aminobutyric acid type A receptor subunit rho2)
- GAPDH (glyceraldehyde-3-phosphate dehydrogenase)
- GBP2 (guanylate binding protein 2)
- GDI2 (GDP dissociation inhibitor 2)
- GHITM (growth hormone inducible transmembrane protein)
- GNA11 (G protein subunit alpha 11)
- HADH (hydroxyacyl-CoA dehydrogenase)
- HLA-DMA (major histocompatibility complex, class II, DM alpha)
- IPO9 (importin 9)
- JADE2 (jade family PHD finger 2)
- JPT2 (Jupiter microtubule associated homolog 2)
- KDSR (3-ketodihydrosphingosine reductase)
- KIF20A (kinesin family member 20A)
- LINC01558 (long intergenic non-protein coding RNA 1558)
- LINC01565 (long independently transcribed non-coding RNA 1565)
- MVB12B (multivesicular body subunit 12B)
- MYL9 (myosin light chain 9)
- NPBWR2 (neuropeptides B and W receptor 2)
- NPC1 (NPC intracellular cholesterol transporter 1)
- NUS1P3 (NUS1 pseudogene 3)
- PGM1 (phosphoglucomutase 1)
- PIGB (phosphatidylinositol glycan anchor biosynthesis class B)
- PMP22 (peripheral myelin protein 22)
- POLB (DNA polymerase beta)
- POLD4 (DNA polymerase delta 4, accessory subunit)
- POP4 (POP4 ribonuclease P/MRP subunit)
- PRKAR1B (protein kinase cAMP-dependent type I regulatory subunit beta)
- RAC2 (Rac family small GTPase 2)
- RECK (reversion inducing cysteine rich protein with kazal motifs)
- RFX5 (regulatory factor X5)
- SGF29 (SAGA complex associated factor 29)
- SH3BP5 (SH3 domain binding protein 5)
- SHB (SH2 domain containing adaptor protein B)
- SLC25A46 (solute carrier family 25 member 46)
- SMNDC1 (survival motor neuron domain containing 1)
- TOP2A (DNA topoisomerase II alpha)
- UBE2L6 (ubiquitin conjugating enzyme E2 L6)
- USP14 (ubiquitin specific peptidase 14)
- VPS72 (vacuolar protein sorting 72 homolog)
- ZDHHC6 (zDHHC palmitoyltransferase 6)

Set: CPC013 A549 24H-BRD-K68202742 (trichostatin a)-10.0
